Organism: Homo sapiens
Source: Enrichr library LINCS L1000 Chem Pert
Set type: genes differentially expressed after treatment with a drug or compound
Resource: https://clue.io/

Up-regulated or higher (188):
A2M, ADAMTS1, ALB, ANPEP, APOB, ASPN, ASS1, ATF3, AZU1, BCAM, BPI, BST1, C3, C5AR1, CA2, CA4, CADM1, CALD1, CCL2, CCL4, CCL5, CD24, CD48, CD74, CDK5R1,
CDKN1B, CEACAM8, CFB, CHAC1, CHI3L1, CITED2, CLC, CLEC11A, CLEC4A, CLEC5A, CLIC5, CLU, CNN3, CNOT4, COL11A1, COL1A1, COL4A5, COL6A1, CPE, CST7, CXCL10, CXCL12, CXCL13, CXCL8, CXCL9,
CYP4B1, DEFA4, DHCR24, EDN1, ELANE, ENC1, ENTPD1, EPAS1, EPHX1, EPX, F13A1, FGFR2, FLRT2, FN1, FOS, FOSB, FZD1, FZD7, GADD45B, GAS6, GJA1, GNG11, GNL3L, GPC3, GPNMB,
GREM1, GUCY1A1, H1-2, H2AC6, H2BC21, H2BC5, H2BC8, H3C10, HLA-C, HLA-DQA1, HLA-DQB1, HLA-F, HMGN5, HP, ID2, ID3, IDO1, IFITM1, IGFBP2, IGFBP5, IGHM, IGKV4-1, IGL, IL7R, ITM2A,
KCNE4, KCNJ2, KCNK3, KRT19, KRT23, LDB2, LOX, LYN, MAFB, MAGEA3, MEIS2, MGAM, MMP9, MNDA, MS4A3, MUC16, NCF4, NMU, NPIPB3, NR4A2, NUAK1, OLFM4, ORM1, PCDH7, PCSK6,
PDE1A, PEG10, PEG3, PELI1, PLAGL1, PMAIP1, PPP1R16B, PPP1R3C, PRG2, PRTN3, PTGER3, PTPRC, RARRES2, RGCC, RGS16, RHOB, RNASE1, RNF144A, ROBO1, RPS5, RUNX3, S100A1, SAMSN1, SCGB1D2, SCGB2A1,
SDC2, SELENOP, SERPINA1, SERPINF1, SERPINI1, SFRP4, SLC2A3, SLC6A8, SMAD7, SNAI2, SOX17, SOX4, SPARCL1, SPON1, SPON2, SPP1, TEK, TGFBI, THAP11, THBS1, THBS2, THY1, TIMP3, TMT1A, TNFAIP3,
TPP1, TRD, TSC22D3, TSPAN7, TUSC3, TWIST1, TYROBP, VAV3, VEGFA, VTCN1, WT1, XCL1, ZNF423

Down-regulated or lower (51):
NEK7, TCN1, GALE, SEL1L3, PROM1, SMAGP, ASCC3, NRIP1, KEAP1, IGFBP6, DKK1, UBE2E1, RASA1, TASOR, FSTL1, IL13RA2, NOTCH2, F2RL1, LRBA, ZNF185, ITGA6, TRAPPC3, BAZ1A, POLE2, TSPAN8,
ALDH3A2, E2F2, COG2, SMAD3, PDS5A, MGLL, ZNF217, TIAM1, PFKP, TFF1, XPO1, RBBP4, SLC16A3, AGR2, TACC2, HOXC6, DAG1, SRSF5, LSM6, MAP7, PLAC8, SLC7A1, GALNT6, PRDX1, ANXA10,
MELK

Set: LJP005 PC3 24H-WZ-3105-0.37
